Organism: Homo sapiens
Source: Harmonizome dataset CMAP Signatures of Differentially Expressed Genes for Small Molecules
Set type: small molecule perturbation
Association: gene-small molecule associations by differential expression of gene following small molecule perturbation
Measurement: gene expression by microarray

Increased expression (99):
ATF3, RELB, SLC7A1, ETV5, DNAJB4, GEM, PER1, CHAC1, TES, TNFRSF10B, CCNG2, KLHL24, FLRT3, SAV1, MST1, GPR87, HOXA9, CLDN1, AHR, VEGFA, MDM2, NR2E3, ATP6V1C1, TIGAR, SESN1,
MAFF, ANKRA2, GRB10, AREG, FAS, LOC157562, BHLHE40, BTG2, IRF4, LIF, NMT2, MARS1, FKRP, DDIT3, EPHA2, ZNF750, NFKB2, MFGE8, CDKN1A, LPIN1, PLK3, HDAC5, N4BP2L2, CD55, TLR2,
PMAIP1, DDIT4, PVT1, FOXN3, IRS2, XPC, NFIL3, INHBE, ASNS, MKNK2, TRIB3, IL21R, GTPBP2, TAP1, SERPINB5, NEAT1, EPAS1, PTP4A1, AMPD1, SLC30A1, CABYR, CEL, ID3, EGR1, TRAK1,
BCAP29, PLAU, BTG1, TP53TG1, NHLH2, TENT5A, BLNK, INKA2, GADD45A, RGS20, GLS, USP2, FOSL1, RNF19B, SLC7A11, KLF9, DUSP4, ACTA2, STOM, TMPRSS15, NUPR1, DUSP6, B9D1, CLCA2

Decreased expression (98):
ACKR3, AKAP12, ALKBH4, ALOX12P2, ARHGEF26, ARMC6, ASF1B, ASPHD1, B3GALT4, BAHCC1, BCKDHB, BCL11B, BCORL1, BRINP3, C9orf40, CBR3, CCNE1, CCNE2, CCNO, CDCA8, CDKN2C, CDT1, CENPQ, CEP97, CTDP1,
CYP1A1, CYP26A1, DFFB, DNMT3B, DTL, E2F8, EAF2, EFHD2, EGLN3, ERCC6L, ESPL1, FAM30A, FBXO5, FRAT2, GALK1, GJA1, GPR19, ID2, IGSF1, IRX5, KCNN4, KCTD20, KIF11, LRFN4, LRRC20,
MCM10, MEIS1, MLYCD, MTHFSD, MUL1, MXD3, MYL5, NALF2, NECAB3, ORC1, P2RY6, PAFAH1B2, PAGR1, PARD6A, PCSK7, POLQ, PPIF, PPP1R3C, PRELID3A, PRMT7, PRR15L, RAPGEFL1, RPAP1, RPP25, RUSC2,
SEC61A2, SGK1, SLC12A9, SLC16A6, SLC25A22, SLC4A8, SLC68A1, SMPD2, TACC3, TAOK1, TARP, TLCD3A, TMEM164, TOE1, TRIM45, TUBA3C, TUBA3D, VWA1, ZC3H3, ZFP30, ZNF408, ZNF696, ZXDC

Gene list: pyrvinium-3518
